Gene set: CML - Chronic myeloid leukemia C0023473 human GSE11889 sample 403
Species: Homo sapiens
Database: Enrichr library Disease Perturbations from GEO
Study: GSE11889
Set type: genes differentially expressed in disease samples or models against controls
Resource: http://www.ncbi.nlm.nih.gov/geo/

Up-regulated or higher (334):
RPS20, LASP1, S100A10, PJA2, ATRAID, SEPHS2, GOLGA8G, PIEZO2, LIMS1, WDR12, GAS2, PPP1R8, GATA2, BZW2, NSMAF, TCEAL9, ARL6IP5, FANCF, RPLP0, GAR1, KARS1, RPL7A, KANSL2, RBM15, PTPRO,
CLIC1, SNX5, RPL12, ANKRD36B, GTPBP8, TMED9, XIST, FKSG49, GRB10, DDB1, RPL13A, CNOT7, RPS6, ARGLU1, HDAC3, CDC42SE1, TFRC, FANCL, GTF3A, KHDC4, MGST2, PACSIN2, LDHB, PTTG1IP, OPHN1,
NOTCH2NLA, HLTF, HLA-DPB1, RACK1, IFITM1, RPL14, ENOSF1, ARF4, POLR2H, ATP7B, ADSL, ZNF638, AP3S1, YWHAE, SEPTIN7, SNAPC2, SSR4, PPIA, RPL23, OLA1, PPP1CC, H3P6, RPL3, GLRX5, ZXDC,
WRN, RPS14, RPL41, LAMP1, PARP6, MPHOSPH6, RAC1, RPS11, SEPTIN2, LUC7L3, COQ8A, CUTA, ATP1B1, FBXO9, OAZ1, MLH1, DNAJC2, SREK1, TMA7, GUSB, RAG2, HAUS2, PTP4A2, MRPL3, RAP1B,
NET1, TXNL1, CROCCP2, RPL27, HLA-DPA1, RPL10A, THOC1, ABHD10, MRPS22, BTBD1, NMI, RPS19, RAB11A, DECR1, DECR2, RASA1, FBXO7, GALNT11, CDH1, RPS15, GTF2IP1, TOMM6, TRIAP1, LOC100507328, ARL8B,
ITPRID2, UROD, BMI1, FHL1, FBXO46, WNT10B, PITPNB, TCEA1, RPS5, RTN4, BEX3, GOLGA8B, TTLL12, TAF11, ATP5F1A, SCN9A, EEF1A1, PNRC2, CXCL8, SKP1, UBB, MIR124-1HG, SF3B1, RPS3, COX7B,
TNFRSF14, MORF4L2, EEF1G, GLRX2, EIF3L, DPPA4, ANP32B, SNRNP27, SDHAP1, LOC100507619, NFKBIA, COASY, BTK, RPL4, MAPKBP1, SNRPB2, ITSN2, DNMT1, PIN4, VAPA, WWC3, ABCC5, RUFY1, PSMC1, FCER1A,
ERAL1, CAPRIN2, USP48, RPS27L, HLA-DRB1, RPL32, HSPA1A, P2RX1, BTN3A2, UBA52, LAPTM4B, NDUFS2, RIOX1, ATP5MC1, TPM1, BYSL, SEC11A, ANKRD36, HSPA5, DCTPP1, HLA-DRB4, CPA3, PSTPIP2, PDE4C, CDIPT,
FNTA, TMEM140, LOC283683, ANAPC5, CNR2, RPS27, KDM1A, CSDE1, CFL1, SMS, MRPL42, HBB, LOC100293559, MTR, ZBTB20, SLC12A2, MEIS1, MLLT3, FAM222B, RPL13AP6, MEF2C, RSRP1, RPL10, HLA-DRB5, PABPC3,
NPM1, PIM1, RAB13, NDUFB2, RPS7, GATD3, GNG10, MTCH2, FBXW12, COX7A2, ERH, ANXA1, PRKACB, DNAJC6, PSMA6, CFHR1, RPL5, TCEAL4, PLOD2, RPL24, ATP5PB, HOXA9, RPSA, RPL8, HBD,
NBPF10, MLLT11, SNRPD3, SRSF11, CSN2, HMGN3, NOL9, CCNG1, RPL37A, ZC3H11A, CLK4, SRSF5, CTBP1, SERPINB9, HNRNPA1, GOLGA8H, VDAC3, FNBP4, GCA, C1orf174, PRR11, METTL9, DAPK1, SLC35A1, RPS2,
REXO2, IRAK1, TLN1, MAP3K11, CSTF3, ZFAND6, WDR6, FTSJ3, IL1R1, AKR1A1, RPL27A, ZNF266, ARMCX6, SLC25A36, PTPRC, PRSS21, DENND10, RPL38, ASH2L, TUBB6, RPS16, SSB, HNRNPA1P10, UBE2E1, DDX17,
RPLP0P6, CXXC1, SOCS2, GSE1, PDLIM1, RPS4X, RAB1B, COX4I1, LEPROT, ARHGAP22, NUP43, OGT, SNRPF, POLR2B, TM2D3, XK, SP140L, FDFT1, CTDSP1, HK1, LEPR, FAM8A1, QARS, HERC1, NAT10,
HERC2P9, FAM174C, RPL13, EEF2, TMEM183A, GOLGA8A, ROGDI, RPL17, NDUFB1

Down-regulated or lower (266):
UBA2, USP1, RPL34, AMD1, RPS3A, XPA, SLC38A1, CD69, MATR3, RPS17, RNF44, PABPC1, HMGB1, FAU, PRPS2, ID2B, IMPA2, RPS26, NR4A3, HMGB2, FTH1P5, HGH1, EVI2B, NOLC1, SEPTIN9,
HMGN2, CXCR4, RPL21, NUCB2, PFKFB3, ADPGK, SCHIP1, JARID2, CORO1C, TUBA1C, NREP, DEK, DNTT, EPOR, ZFAND1, ZNF528, MYBPH, ZFTA, NUTF2, PLAC8, EVI2A, SATB1, TMSB4X, RPS29, RPS24,
EEF1A1P9, RGS2, ARL6IP1, TM9SF2, TRMT5, SLC8B1, NCOA4, TUBB7P, EGR1, DDX47, CD53, IGFBP7, TPT1, PTMAP5, HIF1A, ZNF492, DDX3Y, BZW1, STK26, NCAPG2, TGIF1, POLB, SMURF2, PTGER2, H2BC21,
NUSAP1, RPL9, E2F4, MAPRE1, SNRPG, EIF4A2, TUBA1A, SELL, CCNI, FTH1, ZFAND5, RB1, MACROH2A1, SLC14A2, MS4A3, DDIT4, NAE1, LOC100508591, CD164, TMEM123, GINS2, KIT, LY75, HUWE1, SUMO3,
PCLAF, KLF10, EIF3A, MYB, SEC61B, SRSF3, HNRNPA1L2, LAPTM4A, NUP107, TSPAN13, CANX, TSC22D1, HMGN1, SRSF2, B2M, LYZ, HSP90AA1, RPL15, IRS2, ZFP36L2, STEAP1B, SPINK2, DAPP1, RNASE6, AREG,
BEX1, HOPX, TOMM7, CYCS, DUSP1, ALCAM, HLA-C, ADORA1, FLNC, PDZD8, SIK1, ARHGEF18, ACTG1, VPS52, TCF4, RGCC, MIS18A, CBX3, TSNAX, RPS8, SDCBP, CALM2, IER2, MCL1, TENT5A,
FOS, EIF3E, CTCF, BLNK, CERK, NIBAN1, UBC, MPO, RRM2, RLIM, PROM1, GLUL, HNRNPA2B1, GOLPH3, CACNG4, RPS23, PER1, PTMA, ACTB, PNPLA2, HNRNPA0, HNRNPDL, RPL39, PAX5, MAN1A1,
SEC61G, MUC3B, CRYBG1, YPEL5, RTRAF, HNRNPA3, DDX5, ARMC6, SOX4, TOPBP1, NIPAL2, JUND, NDUFA1, PRC1, SLC38A2, YRDC, MAFF, CDC25B, TXNIP, RPS12, SRGN, SUMO2, RPL22, POU2AF1, SERTAD2,
PMAIP1, FAM30A, EIF3H, TMSB10, SARAF, RPL30, RPL26, CHSY1, KHDRBS1, JUN, RPL23A, RPL37, CXCL2, GTF2H3, ERI2, HNRNPH1, IGF2BP2, C11orf58, ZBED5, RPL31, PRNP, C19orf53, RPS25, FKBP6, KDM5D,
CELF2, WDR45B, DDX21, IRF8, LBR, RPL7, TOP2B, FOSB, BCLAF1, LMF2, PDGFC, CCNL1, AFF1, NAP1L1, ZC3H4, RFC4, H2AZ1, LSM3, RPS18, SORL1, CST2, NOP53, TBCA, GARS1, PDE4B,
ZFP36, PTGER4, RFTN1, ATF3, TXNL4B, EREG, TSC22D3, CEBPB, HECA, RPS4Y1, KLF2, RAB5IF, CUX1, MAPK6, H3-3B, RPL36A
